# formaldehyde 712 rat GSE7002 sample 3538

Organism: Rattus norvegicus
Source: Enrichr library Drug Perturbations from GEO
Set type: genes differentially expressed after treatment with a drug or compound
Resource: http://www.ncbi.nlm.nih.gov/geo/

Up-regulated or higher (318):
A2ml1 Aass Acot13 Acp3 Actg2 Adgre1 GPR115 Adora2b Agtr1a Akr1c14 Aldh1a3 Aldh1l1 Alox12 Ambn Amelx Apod Arhgap30 Arl14ep Arl5c Arl6ip5 Arsk Asl Nat8f3 Ass1 Atf3
Atrnl1 Bcat2 Bhlhe40 Bhlhe41 Bpifb6 Bri3bp Bsnd C1qb C1qc C1qtnf7 C1s C4a Cabs1 Cacna1h Calb1 Calhm6 Calml3 Camp Ca12 Ca6 Casp8 Catsperz Ccdc32 Cck Cckbr
Ccn1 Ccnd1 Cd68 Cd86 Cd96 Ces2c Cfd Cftr Ch25h Chia Cib2 Cidea Cimap1a Cish Clca1 Clcn7 Clcnkb Cldn1 Cldn10 Clec4a3 Clic2 Cma1 Nat8f5 Cnmd Col10a1
Col9a3 Comt Cpa3 Mcpt1 Cpxm1 Csn3 Ctrc Cwh43 Cxcl1 Cxcl13 Cxcl14 Cyp2b21 Cyp2t1 Cyp3a9 Cyp4a8 Cyth1 Cytl1 Dbp Dlx1 Dmbt1 Dnajb1 Dnajc21 Dnase2 Egr1 Egr2
Ehhadh Eif4ebp2 Elovl5 Eml2 Emp2 Enpp2 Epsti1 Exoc8 Fa2h Fam181b Fbxo42 Fcer1a Fcgr1a Fcrl2 Fgf18 Fmo1 Fosb Fosl2 Foxq1 Fut2 Fut4 Galc Gask1b Gba3 Gga2
Gjb6 Gnat3 Gp2 Gsta1 Hmox1 Hmx1 Hpdl Hpgds Hsd11b2 Hspa1a Hspb7 Igf1 Igfbp3 Igfbp4 Igfbp5 Igtp Il13ra2 Il22ra2 Ing3 Iqgap3 Irgm Itgal Itgbl1 Jchain Junb
Kap Kcnj1 Kcnj15 Kcnn4 Kif26b Klhl6 Klk1 Klra5 Klrb1a Kng2 Krt1 Lama3 Lgals7 Lingo4 Iglc1 LOC100363782 Lypd8l1 Gpr15lg Serpina3l LOC362795 LOC363715 LOC366772 LOC678910 LOC679630 Tcrg
LOC683399 LOC685305 LOC686380 LOC687839 Ly6al Ly96 Lypd8 Lyve1 Matn3 Mboat2 Mgat3 Coxfa4l3 Ifgga2l1 Mmp12 Mmrn1 Mmut Moxd1 Mpped2 Ms4a7 Msra Mtfp1 Muc13 Mx1 Myh11 Naaa
Nfe2 Niban1 Nnt Npl Nr4a1 Nr4a2 Nts Obp2b Ocm Opn3 Orm1 Osgin1 Osr2 P2ry1 P2ry10 P2ry14 Pbsn Pdzd2 Penk Pfdn6 Pggt1b Pgm5 Phlda2 Phlda3 Piga
Pip Pitx2 Plac8 Pld4 Plekhh1 Plet1 Pnoc Por Ppp1r37 Prl7d1 Pros1 Prss35 Np4 Pthlh Ptpro Rab27a Rap2b Rasd2 Rasl11b Rbp2 Rcan1 Reep6 Reg3b Reg3g Retsat
Glal C15h8orf58 RGD1311300 Hmgb4l9 Qpct RGD1564318 Znf846 Rgs1 Rgs2 Rin3 Ripk4 Ripply3 Rnd3 S100pbp Samhd1 Scara5 Sectm1b Sema3a Serpina3n Serpinb10 Serpinb2 Sfrp2 Sh2d1a Sh3bp2 Shisal2b
Slc24a4 Slc26a1 Slc30a1 Slc34a2 Slc34a3 Slc35f2 Slc38a9 Slc52a3 Slc5a1 Slc5a5 Slc6a4 Slc7a11 Slc9b2 SLCO1A2 Slco1a5 Smim24 Socs2 Spatc1l Stfa2l3 Stx11 Syn3 Tef Tfcp2l1 Tfrc Them5
Timeless Tnfaip8l2 Tlr2 Tlr8 Tmco4 Tmem52 Tnfrsf11b Tnmd Tpsb2 Trim14 Trpc6 Tsku Tspan4 Uap1l1 Usp12 Vkorc1l1 Wee1 ZFP961

Down-regulated or lower (282):
Ube2t, Reln, Casq1, LOC100359695, Or7a38c, Mt3, H19, Klc3, LOC100910573, Calcb, Col1a1, Tgm1, Ppp2r2b, Tcea3, Pygm, Rbm11, Eno3, Slc7a7, Pvalb, Gfpt1, Atp2a1, Pcsk6, Mmp3, Serpinb3a, Tnnt3,
Tppp3, Slc45a3, Col13a1, Sval2, Prph, Ckm, Igd, Tesc, Sbspon, Dpys, Crip1, Pdia5, Gys2, Celf4, Fam25a, Pcp4l1, C1qtnf3, Ddah2, Ccna2, Bcl7a, Cdh13, Gdpd3, Abca5, Pnck, Pcp4,
LOC100361349, Igh-6, Fam3d, Prdm5, C20h6orf15, Cxcl6, LOC100912383, Myot, Pcolce2, Calml5, Lce3fl1, Nox1, Cacna1g, Hrk, Gjb2, 9330159F19Rikl, Ugcg, Kif15, Svop, Tnc, Myh8, Plat, Pgam2, Neurod1, Thsd7b,
Lox, Myh2, Btbd16, Dhrs7c, LOC100363606, Ccl3, Gng3, Rgs7, Abcc9, Bmal1, Lgi1, Dmp1, Ppm1j, Cpm, Vtn, Prp2l2, Chrnd, Csf3, Crabp2, Chka, Krt17, Cox8b, Cthrc1, S100a3, Ebf2,
Cpt1b, Actn2, Angpt2, Crct1, Nrap, Duox2, Krtdap, Hrc, Il1r2, Lxn, Timp1, Glycam1, Krt10, Ibsp, Npy, Nrgn, Sh3bgr, Dppa3, Dnm1, Pecam1, Lama2, Ctxn1, Cldn2, Dmkn, Bcl11b,
Grik5, Crlf1, Gpc2, Prss30, Enpp6, Mybpc2, Cyb5r2, Sbsn, Rcn3, Slc26a4, Col11a2, Cgref1, Panx3, Asprv1, Spdef, Tnni2, Cox6a2, Pdzd4, B3galt5, Hpx, Nnat, Golm2, Rp2, Muc5ac, Ckmt2,
Elavl2, Lhx2, Fabp4, Cav3, Tpm2, Tnxb, Plod2, Cd79b, Col22a1, Npas2, Mss51, Klhl41, Lcn2, Ankrd23, Pde2a, Ighg1, Mmp19, Cldn22, Ceacam1, Mlf1, Lrrc36, Stfa3, Ccl20, Tmprss11d, Cfap184,
Ptprn2, Klhdc8a, Elovl4, Stac3, B3gnt5, Fut1, Mamdc2, Dsg1, Pitx1, Slco6b1, Acta1, Ctnna2, Elovl2, Cpeb1, LOC689019, Pth1r, Bcas1, Myh1, Hmgcs1, Col24a1, Vit, Vegfd, Fabp7, Eps8l3, Parm1,
Hjv, Neurog1, Krt24, Crybb2, Des, Ripply1, Avp, Tgm5, Gsg1, Scn3a, Slurp1, Lingo2, Hunk, Ptbp2, Lpl, Lypd10, Krt12, Rprm, Eif4e3, Dbil5, Hr, Gsap, Dhrs9, Ninj2, Cyp2d4,
Crabp1, Tcap, S100a7a, Mb, Mybpc1, Fam114a1, Ms4a1, Tnnc2, Fabp3, Cd55, Gng8, LOC685771, Ncam2, Frzb, Rnase4, Chdh, Fam81a, Uchl1, C13h1orf115, Cela2a, Elmod1, Myl11, Erich2, Coxfa4l2, Ly6c,
Ang, Plag1, LOC100912093, Dpt, Mcpt1, LOC691600, Cfb, Myoz1, Sln, Cyp26a1, Nanos3, Pcdh8, Tsga10, Nup210, Dbndd2, Klk10, Tpm1, Myl1, C3, S100a5, Morc4, Gatad2b, Cxcl11, LOC501038, Slc38a4,
Slc12a8, Meox2, Gimap4, Saal1, Actn3, Spef2, Rtn2

Study: GSE7002
